CPC001 VCAP 6H-dictamnine-10.0
Homo sapiens, Enrichr library LINCS L1000 Chem Pert

Set type: genes differentially expressed after treatment with a drug or compound
Resource: https://clue.io/

Up-regulated or higher (11):
- CCND2 (cyclin D2)
- DSP (desmoplakin)
- DTNA (dystrobrevin alpha)
- ELK4 (ETS transcription factor ELK4)
- HAVCR1 (hepatitis A virus cellular receptor 1)
- INKA2 (inka box actin regulator 2)
- LPGAT1 (lysophosphatidylglycerol acyltransferase 1)
- MEIS3P1 (Meis homeobox 3 pseudogene 1)
- NCR3 (natural cytotoxicity triggering receptor 3)
- ODR4 (odr-4 GPCR localization factor homolog)
- TANK (TRAF family member associated NFKB activator)

Down-regulated or lower (13):
CD24 CENPS BRCA2 CCND3 ASGR2 BRWD1 BCLAF1 APOC4 ETF1 FFAR2 KLHL22 NRCAM APOA1
